# cinoxacin-2722

Organism: Homo sapiens
Source: Harmonizome dataset CMAP Signatures of Differentially Expressed Genes for Small Molecules
Set type: small molecule perturbation
Association: gene-small molecule associations by differential expression of gene following small molecule perturbation
Measurement: gene expression by microarray

Increased expression (97):
ABL2, ACTN2, ADAM5, ADGRB1, ALOX12P2, ALX3, BICC1, BRF1, BTRC, CACNB1, CD59, CDO1, CHST8, CLDN9, CLTA, COL13A1, COL6A1, CRMP1, CSRP3, CTDSPL, CUX2, CXCL3, CYP2A7, DAB2, DDR1,
DLGAP4, DRD2, DZIP3, EDNRA, EXTL3, FCAR, FGF4, FGF5, FLRT1, FUT7, GUCY2D, HIF1AN, HLA-DPA1, HLCS, HNF4A, HOXC4, HSD17B8, IFT27, IGHG1, IL3RA, IRF4, KIR2DL1, KLHL3, LAMP1, LYZL6,
LZTS1, MAGEA6, MEGF6, MFSD6, MLXIPL, MMP11, MMP16, MPP2, MRPS12, MYO1E, NEDD4L, NPTX2, NYNRIN, OMG, OR2S2, OR7E47P, OTULINL, PCSK6, PIGQ, PIWIL1, PLEKHA1, POFUT2, POMT2, PTGIS, RAB40B,
RASGRP2, RBP3, RCAN2, RHOD, RNF25, RNF40, SCARB1, SDS, SIGLEC7, SLC14A1, SLC4A8, SPATA6, SPDEF, SPTLC2, SRSF7, SSX7, STOML1, SULT1C2, TBX2, TSPAN9, VPS9D1, ZNF154

Decreased expression (100):
NUS1P3, RFXAP, ZNF862, TMEM230, ZNF492, CAMKMT, ALDH2, LMAN1, SPRY1, RHBDF1, BBC3, MBTPS2, LTC4S, PPP3CC, FAAP24, CPAP, ZW10, PADI2, MAP3K1, B3GNT2, MAP3K2, PRKCZ, SLC8B1, CSNK1G3, SETD1A,
GPRC5C, SGTA, DENND2D, R3HCC1L, GTF2I, FAM204A, KCTD20, IGFLR1, KCTD7, STAT5A, GBP2, GPHN, FKBP5, C14orf93, PAK1, IFT81, CD70, GPR183, SCRN3, TMEM53, ABCA5, SLC2A9, RAB33B, UPK3A, TWSG1,
CHM, BTF3P12, PDK1, NAG18, PIGL, SP140L, UPB1, SCYL2, KCNMB3, CLDND1, MRNIP, OLR1, MED15, UEVLD, LIG4, SLC15A3, MAGEF1, LINC00115, CA11, SERPINB10, ENPP2, ITGAX, LRRK1, RNASEL, RAB3IL1,
ADM, SERGEF, EXOC5, CD9, PITPNM1, ETAA1, ARRB1, PRKAG2, HS1BP3, DNAJC1, CDA, DHRS7B, TMC5, PEX26, IPO8, HERC4, KLF3, AMDHD2, ANKS1A, FUZ, FEM1C, YY2, SPAG4, HNRNPA3P1, ATP8B2
